Organism: Homo sapiens
Source: Harmonizome dataset Sci-Plex Drug Perturbation Signatures
Set type: drug perturbation
Association: gene-drug perturbation associations by differential expression of gene following drug perturbation
Measurement: gene expression by RNA-seq

Increased expression (500):
VIM SPTBN1 PKM ADGRB3 YES1 PPP1R9B FAM178B CDC42BPA MAML2 BICD1 CFAP161 ZNF609 PRKCB EPB41 ZNF124 SORBS1 TTC28 BMP2K SPTAN1 AFF1 TPM4 ITPR2 HSPG2 CMBL TNFRSF1B
SORCS1 DOCK2 LYN SMYD3 SYNGAP1 DMD STON2 MYO3B LRRC8B CASS4 TBC1D5 SORT1 ATP2B4 MED13L SIPA1L1 MACF1 UBE2H GFOD1 EIF4G3 TRPS1 IQGAP1 ORAI2 LAPTM4B BSG ASPH
KIAA1958 SSBP3 RHOH RAPGEF1 RPS6KC1 KIF2A CPPED1 TLE2 ATP2B1 IQGAP2 CELF1 PHACTR4 PPP1R16B NFIA GTF2IRD1 TNFAIP8 GRB2 EZR EXOC6 BRIP1 MGAT5 DNAJC6 GALM BPTF GAB2
LOC112694756 FRYL KIF13A DAPK1 SSH2 AGAP1 PI16 MAGI3 FNBP1 TAOK3 ENO1 HS2ST1 PTPRJ TEC RCSD1 FNDC3A DOCK8 PAFAH1B1 DIAPH3 KIF13B BTBD9 PTP4A2 ERBIN SCN9A PPP1R12B
VAV1 AP1G1 TOX4 CASK AAK1 FBXL13 MYLIP MAP4K3 ELF2 CLOCK MSI2 APOLD1 VPS13C APOC1 CRPPA CTSD GPAT3 BRD4 GFI1B PLEKHB2 RACK1 ACSM3 TCF7L2 MPZL1 NUCB2
ZFC3H1 MBNL1 STRBP RNF213 FOXP1 DOCK9 INVS DNAJC1 TOP1 OSBPL8 CDCP1 HMBOX1 SNX29 IL1R1 ZNF644 PPM1H AHNAK USP6NL HIC2 RABEP2 POTEF DIAPH1 TNRC18 MCU ARHGEF2
PDS5A SFTPA2 DHRS3 DENND1B PIP4K2A PDE7A VCL PICALM CHST11 FLNB TGFB1 RBM39 YIF1B FN1 CLEC16A CCDC18 MBOAT7 NSD2 KDM7A NFE2L2 PI4KA PLEKHA5 COMT ITGB1 PDSS2
SERPINB9 PHIP MTF2 ADD1 TEAD1 SDCCAG8 CD53 GOLPH3L TNFRSF1A RABGAP1 MAML3 MAP2K1 TBC1D7 ARL5A RPN2 IL16 ATRX CTSB HIVEP3 PHF21A ETV6 VPS41 ACTG1 RYR1 ZNF77
TAB2 EP400 RNPEP STK24 SLC27A2 SMCHD1 TPCN1 DENND4C SNX25 SRSF10 ETV1 VPS72 HNRNPLL STIL CCND3 DIP2B NPL FYB1 FGD6 CTTN RPL12 SIL1 PACS1 QPRT RNF111
DNAH8 CAMSAP2 PMEPA1 NF1 MED15 PAFAH1B2 SMG6 SLC10A7 USP33 TXNRD1 TUT4 RTN3 RPL5 SHROOM1 VCP ITSN1 PITPNM2 MYO1F ITPR1 MRTFA YWHAZ SMC4 LGALS1 CORO2A KMT2D
MYB F8 CCM2 TAPBP SERPINB1 EVI5 BLTP2 ACVR1B PACSIN2 RAI14 TLN1 RRM2 TAF15 ARHGEF11 HIBCH SSH1 CBFB EEIG1 EP300 COG5 BMPR1A SLC22A23 RPLP1 CENPE DENND5A
SLC25A1 MFSD8 PROCR CAPZA1 CELF2 STYXL1 ODF2 IRF2BPL SSR2 COPG2 PRKDC HNRNPUL1 MCM4 GNB1 KRT18 TMEM245 MILR1 DIPK1A LAMB1 HDAC7 CCNT1 TMEM65 CCNY MRPS18B IGF2R
CSPP1 ATP2A3 RNF144A ABCC4 KLHDC10 CBL RBMX CCSER2 TGFBR1 MYO18B LMTK2 PCED1B PKN1 SNX5 PDZD8 EDARADD ANXA7 HSPB1 ABHD3 ATM DEK GALNT6 PLEKHH2 IL6ST MMP12
MTIF2 TMEM263 NCOA6 ZMIZ1 GATAD2A STT3B BRCA1 CDC14A ATP5F1B POGZ KLHL23 EMSY ASCC1 ATP13A3 POFUT4 KIF5B GPATCH8 ROCK2 CYREN SIMC1 SCAND3 CALR ARHGAP35 METAP2 STAT6
CTSS DGKZ COP1 HNRNPAB ARHGAP24 MYO16 PCM1 RPL11 TRAPPC8 RBBP8 GSDME NMT2 CERS6 STAT2 CCNI CENPB SEC24C BLM IKBKB NRCAM MRPL40 LPAR5 NEDD4L FAM117A RESF1
SLC8B1 TLE5 PRKX PRR11 TPM3 ADIPOR2 DGCR2 ADGRE5 TTBK2 RASSF3 ITGA5 FAM184A ZFP36L2 UBE4A GLMN PCNX1 SLC35F2 KDM1A SERPINH1 TNFRSF10B SSX2IP RIPOR3 SPATS2L TEX9 H2BC11
TGOLN2 DDX17 ERO1A DMWD SLC29A1 NUP62 NR2C2 GARRE1 RYK LRIG2 PSMB2 KIF21A SERPINA2 CLCN5 TMEM156 POT1 CA8 SAMD8 NME7 TIPRL RSU1 MAP2K5 EPS15L1 KATNIP CD3D
GLG1 LTAP1 SCARB1 FTL ZNF217 RSF1 LEPROT KMT2A KIAA0040 ARPC2 BCAS3 DSTYK RSPH3 MAP7 YJU2B BTG1 PGGT1B ADNP RPTOR RHOG CCNG1 BCAP29 TACC3 PLD3 VARS1
MYADM PHC2 ELOVL6 RABGAP1L EPAS1 MEIS1 MAPKAPK2 WT1 SNX4 TUBB LMBR1L EMC7 LIMA1 AKR1C1 PIBF1 ANAPC7 TPT1 TDRD3 ATF6 XRCC6 ENSA TCTN3 DNMBP MKRN1 ACBD3
CAPZB PHACTR1 MARK2 RAP1A ABTB2 HS3ST3B1 PDE4D PPIB ATG5 JAK1 STK38 MPRIP AKIRIN1 GTF2IRD2B SMG5 SNRPA CEP57L1 PCYOX1 MYH10 VEPH1 DOCK11 TMEM41A PIK3C2B TUG1 DDOST

Decreased expression (500):
MUSK, PRKCA, ZFPM2, FGF13, CPED1, ANK1, ABL1, ARL15, RORA, SLC25A37, HBG2, MTHFD1L, LRBA, JMJD1C, VWDE, PUS7, ST8SIA6, GART, MARCHF3, NMU, LRIF1, JARID2, SOS1, MDN1, TFRC,
RHOBTB3, ARID1B, CNKSR3, TBL1X, NFATC3, SCFD2, HBG1, AK1, USP15, IMMP2L, SMIM44, AIG1, UBE3C, NBAS, SLC38A1, MLXIP, GABRG3, RAD51B, ZEB2, FKBP5, ST3GAL3, ACACA, RTN4, PPARGC1B, SLC7A11,
SRRM2, ATXN2, KANSL1, TASOR2, JAK2, FBXO42, ESYT2, MAN1A1, SETD5, MAP3K5, CENPP, LIMS1, PPP1R12A, BIRC6, CTBP2, TMEM87A, DLG1, ATAD5, ITFG1, AFG2A, BRAF, CNST, DARS1, NUP214, PTGES2,
RNF217, GAPDH, HP1BP3, CDKAL1, SQLE, CAPZA2, RHAG, SCD, USP34, P4HA1, KAZN, SEMA4B, TCF12, NRDC, SELENOI, PSMA1, FNDC3B, DNAJC11, MARCHF6, CAPN2, ECPAS, MEIOB, MVD, VPS13D, PBRM1,
TRIM33, MBD5, SCLT1, GALNT5, IDE, AP2B1, RCOR1, CCDC91, ETFA, EEF2K, ZCCHC7, YARS1, SLC6A6, SMARCC1, CDK6, PUM2, NOL10, HSPA9, HSPD1, URB1, DNAH14, PRKRIP1, SUSD1, CUL1, MTHFR,
BRWD1, OSBPL3, TRPM7, SRPK2, ATP6V0A1, PPP6R2, SMARCA4, CALU, AHCTF1, DNAJC7, MARK3, XPO5, ZNF292, NSD1, GNAQ, UBE2K, HSPA5, PPP6R3, DENND1A, CDK19, MEF2C, FANCA, FDPS, NCAPG2, MRPS27,
IMMT, FAM222B, ELOVL5, FHIT, ZNRF3, AGO2, ASH1L, ANKRD11, RNF145, EPC1, AARS1, RHEB, ARHGAP6, TET3, RBBP4, HMGCS1, FNBP4, TRIM24, NR2F2, HELZ, CSNK2A2, PTK2B, PCSK6, UIMC1, ATP5MC3,
SPIRE1, TMC6, DNAJC9, UNC13D, ELOF1, EIF4E, MTOR, REPS1, ZMYND8, DYRK1A, DOK7, NOL9, TRIM37, GAPVD1, IPO7, TTC3, CUX1, RBPJ, CMSS1, HIVEP1, GNPDA1, POLA1, MED13, IPO11, NCOR2,
PTRH2, YEATS2, LRRC61, HEATR1, LTBP1, TMEM209, MTR, RAB10, HIPK2, GABRE, NKTR, COPA, TSC22D2, SCAF4, FTO, QKI, TPST2, FASTKD1, GBE1, BAZ1A, PRPF40A, R3HDM1, VKORC1L1, STAU1, ZBTB35,
KDM4B, ZDHHC14, CNOT10, ABHD18, EIF3M, H2AC6, ACSS2, ITPRIP, PPIL2, LARS1, ENOSF1, IGF2BP2, ACTN1, RABL6, CMTM4, PCDH9, DNAAF9, N4BP2L2, METTL8, DCAKD, SNRNP70, FRRS1, ZNF791, LMBR1, IL40,
STRN3, SUPT6H, NEBL, SEC31A, FAM13A, VRK1, MYO1D, UBAC1, ERI1, DEAF1, GALNT11, SPG11, USP48, TIMP1, MOB3B, TMEM164, NDUFV1, GMPS, ZNF106, MRPL20, LCORL, NDUFS4, RO60, RAP1GDS1, PDE4A,
RFX2, TRAPPC12, ARID1A, HMGCR, GEMIN5, KRIT1, VPS13B, SFMBT2, INTS6L, PPP4R3A, RPS12, GSTCD, CEP152, NFAT5, UBE4B, TNPO2, ACO2, WRN, EVL, UBL4A, TFR2, NAA25, GMDS, RPS19, HOMER1,
GALNT10, PNPT1, WDR44, TENM1, LRP8, EIF5B, COMMD10, AGPAT5, BTF3L4, PPP2R5E, SEL1L3, LONP2, C1orf159, XRCC2, TMOD1, DHCR24, CFDP1, GON4L, FUBP3, BBX, SEC13, PDIA3, RAB3GAP2, GDA, GATA1,
PRIM2, RFWD3, ZNF611, G3BP1, PTGER3, AHDC1, NUDT4, CDC37, SEC61A1, MTFR1, AGO3, BMAL2, KHDC4, KIFC3, SFXN5, PFKFB4, PPP4R1, HNRNPC, TFCP2, GLB1, GMPR, SERGEF, RBM15, MTX2, RNF138,
GALNT2, INTS6, EIF2S3, HIP1, GOLM2, CENPC, LIMD1, INO80, SAMD4A, TMEM44, UBE2E1, RPS16, EXOC3L2, CDCA2, METTL15, TJP1, TOMM70, ZC3H13, SLC11A2, LDAH, WDR7, ATF7IP, PTPN12, GGT7, FXR1,
VPS13A, SDHB, KDM2A, HOOK3, FBXW7, HSP90B1, DNAJC5, TTC7B, ANP32A, PLCD1, FKBP14, PSMA5, SERBP1, DNM2, KDM3B, DLGAP3, ECHDC1, MTG2, BCL2L1, ACBD6, PFKFB3, SLC20A2, ARHGAP21, LDLR, DHX37,
ARIH1, KMT2C, EXOC2, CDC45, AGPS, PIK3C2A, SEMA3A, BLTP3A, UBXN2A, NIN, KIF14, HDAC5, KIF2C, ZFYVE9, RBM10, MAN1A2, GLRX3, TIMM17A, RC3H1, GSE1, LUC7L, PRKAA1, ATAD2B, PPM1F, AAGAB,
UBR5, RBM20, PITRM1, PARVB, COLGALT1, AFF4, HNRNPA2B1, TM9SF3, UBE3D, SUCLG2, NOC2L, SINHCAF, MBOAT2, ZNF804B, RPL31, SCG3, SLC1A5, KHDRBS1, EXOSC1, IREB2, FAM193B, ANP32B, CSNK1A1, FARS2, SFI1,
WNK1, ASCC3, PIF1, TSC2, INTS9, PRRC2A, TENT2, TAOK1, FBXW11, NLK, PLIN4, LYRM4, ETF1, RPS21, PTPRA, TRMT10B, ABCC5, FDFT1, CR1L, EML4, ARIH2, XPO1, ERCC6L2, RAD17, NUP188,
ADD3, TSR1, RANBP2, CENPI, SBF2, LARP1B, ROCK1, SLC2A13, BCL7A, PSME4, PDCD10, ZNF804A, NSMCE2, EPS15, KDM4C, FAR1, CRLF3, AQR, PPARD, BABAM2, TEX10, CCDC57, GFPT1, KAT6A, WAC

Gene list: K562_GSK-LSD1 2HCl_10nM_24h
GSK-LSD1 2HCl 10nM perturbation in K562 cell line at 24h timepoint (Sci-Plex)
